Organism: Homo sapiens
Source: Harmonizome dataset LINCS L1000 CMAP Signatures of Differentially Expressed Genes for Small Molecules
Set type: small molecule perturbation
Association: gene-small molecule associations by differential expression of gene following small molecule perturbation
Measurement: gene expression by L1000 assay

Increased expression (65):
STXBP1, CDR2L, DPYSL2, PSMB8, LGALS1, HMGCS1, IGFBP2, DNAJB2, PNMA2, TNNT1, RABAC1, PDLIM2, WFS1, GDPD5, ILK, EEF1A2, TUBA4A, RETREG1, FXYD6, DNAJC12, LPIN1, ARL6IP5, SCPEP1, FOXO4, RPS6KA1,
RAP1GAP, GSTA4, CCND3, SLC1A1, FBLN5, TWF2, FADS1, AAK1, TUBA1A, ASRGL1, HSPA1A, CDKN1C, ATP6V0E2, C14orf132, PBXIP1, TSPAN4, ANXA5, ASMTL, CYFIP2, OLFM1, B3GNT1, WIPI1, SFTPC, PCSK1N, MPZL1,
GABARAPL1, PDGFA, SYNM, FN1, MLLT11, SLC2A6, HPCAL1, MICAL1, PPM1H, METRN, 1060P11.3, AGT, PRKACB, SFXN3, VIM

Decreased expression (39):
ADM, ATF1, AUTS2, CCNA2, CDV3, COL15A1, CXCL10, CXCL11, CXCL9, DDX21, DENND2D, DKK1, EGR1, EIF5, EREG, FAM20B, FST, GABPB1, GATA2, GNL3, GPX2, KRT13, LARP4B, LOC100505650, LYZ,
MAN2A1, MMP12, NRP1, RRS1, S100A8, SENP6, SYNCRIP, TBC1D9, TCERG1, TDO2, TUBB6, UAP1, UMPS, WARS1

Gene set: BRD-K00627859_-666_HT29_6.0_h_10.0_um
